Set: LJP008 A375 24H-mocetinostat-3.33
Species: Homo sapiens
Database: Enrichr library LINCS L1000 Chem Pert
Set type: genes differentially expressed after treatment with a drug or compound
Resource: https://clue.io/

Up-regulated or higher (107):
NDRG4, TFRC, IER5, ATF3, JUNB, LMO3, CORO1A, ITM2A, LUM, KCNK1, CD55, LRRFIP1, EIF5A, GPRC5A, FOSB, MYO10, FNBP1L, LRP4, HMOX1, DNAJB1, LGMN, ISG15, LGALS1, IFI6, IGKV1-5,
RBP1, PIK3C2B, CD9, CXCR4, FOLR1, RAP1GAP, MMD, LGALS3, CDKN1A, MMP1, CCDC92, PLK2, ABCA1, IFIT1, CTSV, H2AC6, F2RL1, RGS2, ADD3, H1-2, CALM1, CD24, HERPUD1, PLAU, CEBPA,
CCN1, NMRK1, ZNF331, CPA3, SLC24A3, IGKV4-1, PBX1, FKSG49, MX1, LAMP3, XIST, SNAP25, H2BC12, RIMS3, SAT1, ASS1, SGK1, AREG, RRAD, GADD45B, MPO, CLIC3, CEMIP2, IFI27, NR4A2,
H2BC12L, IGKC, NR4A3, POLG2, MT1X, CEACAM6, SLC2A3, RECK, ICAM2, CAMK2N1, EFNB2, KRT8, CEMIP, PTN, MGST3, TSPAN7, SCD5, DDAH1, CXADR, TIPARP, NR4A1, CHMP1B, IGHM, OLFM1, KLF4,
COL1A1, GDPD5, AHNAK2, EGR1, RHOV, NFIL3, GREM1

Down-regulated or lower (59):
- CXCL5 (C-X-C motif chemokine ligand 5)
- MECOM (MDS1 and EVI1 complex locus)
- JADE2 (jade family PHD finger 2)
- HLA-DQB1 (major histocompatibility complex, class II, DQ beta 1)
- HSPD1 (heat shock protein family D (Hsp60) member 1)
- PSMB8 (proteasome 20S subunit beta 8)
- TM9SF3 (transmembrane 9 superfamily member 3)
- IL13RA2 (interleukin 13 receptor subunit alpha 2)
- RPS4Y1 (ribosomal protein S4 Y-linked 1)
- COL4A2 (collagen type IV alpha 2 chain)
- LTF (lactotransferrin)
- FXYD3 (FXYD domain containing ion transport regulator 3)
- MAGEA12 (MAGE family member A12)
- MYCBP (MYC binding protein)
- ERBB3 (erb-b2 receptor tyrosine kinase 3)
- MLLT11 (MLLT11 transcription factor 7 cofactor)
- BCAT1 (branched chain amino acid transaminase 1)
- HMGA2 (high mobility group AT-hook 2)
- CDK4 (cyclin dependent kinase 4)
- OBSL1 (obscurin like cytoskeletal adaptor 1)
- SHMT2 (serine hydroxymethyltransferase 2)
- HLA-DQA1 (major histocompatibility complex, class II, DQ alpha 1)
- CCNA2 (cyclin A2)
- BACE2 (beta-secretase 2)
- TMPRSS3 (transmembrane serine protease 3)
- RNH1 (ribonuclease/angiogenin inhibitor 1)
- GSAP (gamma-secretase activating protein)
- SPINK1 (serine peptidase inhibitor Kazal type 1)
- CNPY2 (canopy FGF signaling regulator 2)
- AKT1 (AKT serine/threonine kinase 1)
- TP53 (tumor protein p53)
- SNX10 (sorting nexin 10)
- EIF1AY (eukaryotic translation initiation factor 1A Y-linked)
- TLR4 (toll like receptor 4)
- KRT14 (keratin 14)
- TIMM17B (translocase of inner mitochondrial membrane 17B)
- ZFP36L2 (ZFP36 like 2 zinc finger CCCH-type)
- TENT4A (terminal nucleotidyltransferase 4A)
- DDX3Y (DEAD-box helicase 3 Y-linked)
- DKK1 (dickkopf Wnt signaling pathway inhibitor 1)
- MIA (MIA SH3 domain containing)
- LUC7L3 (LUC7 like 3 pre-mRNA splicing factor)
- MSMB (microseminoprotein beta)
- TSPAN8 (tetraspanin 8)
- SFRP1 (secreted frizzled related protein 1)
- PTPRZ1 (protein tyrosine phosphatase receptor type Z1)
- IFI16 (interferon gamma inducible protein 16)
- CP (ceruloplasmin)
- TYMS (thymidylate synthetase)
- NRN1 (neuritin 1)
- CFB (complement factor B)
- SERPINA3 (serpin family A member 3)
- CRTAP (cartilage associated protein)
- STMN1 (stathmin 1)
- C2CD5 (C2 calcium dependent domain containing 5)
- ADI1 (acireductone dioxygenase 1)
- ITGB1BP1 (integrin subunit beta 1 binding protein 1)
- TLCD3A (TLC domain containing 3A)
- FKBP11 (FKBP prolyl isomerase 11)
